CPC011 VCAP 24H-clofazimine-10.0
Homo sapiens, Enrichr library LINCS L1000 Chem Pert

Set type: genes differentially expressed after treatment with a drug or compound
Resource: https://clue.io/

Up-regulated or higher (23):
ACSBG1 ACTL7A APOBR ASB1 ATP5MJ B4GALT1 BLNK BLOC1S1 DAXX DEGS1 EGFR HESX1 HROB INTS3 NQO2 PLXNA1 PPP1R14B PSME2 RPL18 RPN1 STAT5B TFDP1 TSPAN6

Down-regulated or lower (16):
ASAP3 ANXA2P1 CCNC ARFGEF1 GPRASP3 NPAS2 ANXA2P2 HDGFL3 SLC1A4 ALDH7A1 NPHS1 CPSF7 PNLIPRP2 FAM234B LOX QTGAL
